Organism: Homo sapiens
Source: Harmonizome dataset NIBR DRUG-seq U2OS MoA Box Gene Expression Profiles
Set type: drug perturbation
Association: gene-drug perturbation associations by differential expression of gene following drug perturbation
Measurement: gene expression by RNA-seq

Increased expression (8):
COX7C, RPS15A, YBX1, ANXA2, ATP5MF, COX5B, RPL31, RPLP2

Gene set: AB-00-VH52_0.01uM
Dose=0.01uM, 1-Methylcyclopropyl 4-(((5-(4-(((1-methylazetidin-3-yl)methyl)sulfonyl)-2-oxopiperazin-1-yl)pyrazin-2-yl)oxy)methyl)piperidine-1-carboxylate targeting GPR119 (Novartis, 66904955)
Link: https://pubchem.ncbi.nlm.nih.gov/compound/66904955
